ZDHHC21
Homo sapiens, Harmonizome dataset CM4AI KOLF21J CRISPRi Gene Perturbation Atlas

zinc finger, DHHC-type containing 21.  (NCBI Entrez Gene Database, 340481)

Set type: gene perturbation
Association: gene-gene perturbation associations by differential expression of gene A following perturbation of gene B
Measurement: gene expression by RNA-seq

Increased expression (261):
CHADL, PON1, SSTR1, SERPINE3, CD300A, XKR9, GPR26, GIMAP4, GFI1, C3orf22, CRX, RLN1, UGT1A7, ADRB2, DNASE1L2, FGF20, CARD18, AKAP14, GIP, OR52H1, PI16, ALOX15, PLIN1, CYP2E1, NXPH4,
AKR1C2, SHE, FOXJ1, TWIST1, NPR3, HIGD1C, PSD4, DCST1, BOD1L2, RP1, AHSG, TAS2R46, FRMPD2, ST18, SNAI2, CYP4B1, IL23A, RHO, B3GNT4, PRDM16, BMP5, PTGS1, MPP4, TENM1, FAM9B,
KRTAP5-7, CLCF1, FGF7, TMEM156, COXFA4L2, EPOP, ODAD1, ALDOB, ADGRG3, SPI1, ACSL6, ASB9, WNT16, CFC1, SMTNL1, BCO2, TAFA3, SPACDR, ARMH2, CIROZ, SPATA31H1, CIMIP4, LITAFD, FAM240C, TNS1-AS1,
LOC124903233, ZNF593OS, CD8B2, CTXND1, CLEC20A, SAMD9L, ZNF705D, ZNF280A, GDA, SLC35D3, CPNE5, LOC124900192, SMPDL3A, FAM153A, RAET1E, KLHL34, PDILT, UPK3B, EDAR, GOLGA6L4, LIX1, OR2F2, C15orf62, CFAP52, SAMD15,
C9, SBSN, S100G, RASAL3, OVOL3, PTP4A1, SP140, COL20A1, C11orf91, TAT, VWA3A, DNTT, PPP1R14C, P2RX3, PDZRN4, RAB40AL, FBXO47, ZEB1, PCDHA11, TEX12, NUPR1, PCDHGA8, PCDHGA3, CXCR4, LRRIQ3,
FAM163A, INHA, WFDC6, GLT1D1, CDH19, CLEC4C, ENTPD3, TTC9B, RPS27, ZNF843, KLK8, SVOP, SERPINB8, PLA2G2C, PLA2G2A, IL27, HPGDS, PYY, CCNA1, MEPE, BHLHA15, CCDC177, PHOX2A, KLHL14, LGALS14,
CA5A, UTS2R, ITGA11, KCNV1, MXRA5, SMIM17, CLEC9A, LRRC3, PLA2G12B, TP63, OTOP2, PRTN3, ART4, DNAH12, GCM1, PLA2G4D, PATE1, TRPM5, PIK3R6, KRT17, DUSP26, REEP1, RUNX1T1, COL11A2, FOSB,
GPBAR1, AQP10, SLC7A4, CROCC2, ABCA13, ACKR3, RUFY4, DMTN, EBF4, GAL3ST2, PSMA8, AKR1B15, NOS2, GNA15, PTGDR, ITGBL1, PTPN7, CTSA, POLA1, SAMD10, GIPR, GRSF1, COMMD3, RNF166, PHACTR2,
ZZZ3, SLITRK5, CD37, CARS1, NFAM1, MOGAT3, PTER, ANKEF1, PMM2, MAP2K3, C9orf43, ALG11, N4BP2, RBM27, HMG20A, CFAP300, NAXE, PRUNE2, CYP3A5, THBS1, PABPC1L, C1QL3, MICALL1, NECAP2, ILK,
SNRNP40, YJEFN3, EIF2B2, FAM204A, AKAP13, ORAI2, GOLGA3, NDOR1, HINT3, COMMD7, FBXO11, TMED8, NEMP1, KIAA2013, BLCAP, TM9SF4, UBE2I, PLEKHH3, GLB1, IL20RB, PSMB4, UBE2G2, SOX11, MEGF9, MCUB,
SLC25A28, CEP63, NOTCH2, ST8SIA3, CHPT1, RBM11, NMT2, RRM2, ALDH2, JMY, PPP6R1

Decreased expression (132):
NPB AMER2 REN CORT NME5 HSPB2 OR2A42 CASS4 CPZ MUC1 APOB PPARG TMEM26 EGFLAM BTN3A1 FGF16 C4orf33 RNASE1 CCDC38 PLK5 CD34 KCNIP2 MAP4K5 PSTPIP1 RPL3L
SLC39A4 IL32 ANGPTL4 TGM1 C22orf23 SLC8A3 GJA4 GRK7 CPLX1 GDF15 ZNF25 POU2AF3 HNF1B CDH26 KCND1 MASP2 RAG2 TSPAN16 FAM149A CATSPERD MAP2K5-DT TRIM68 TBX22 DPF3 WDR49
LAIR1 C22orf42 IFT70A CAPN13 MDGA1 PTPRN C5orf58 FAM241A ZNF771 CENPVL3 CHORDC1 STIL XG CREBZF SMARCA2 DIP2A EID2 DIXDC1 RELL1 CHN1 GPR171 SEC14L6 ADGRA2 FIRRM CHRNA3
UBXN11 ERG FASTKD5 LRP6 NXNL2 GLI3 NFASC MFHAS1 ABR KRIT1 AIDA PDLIM3 MLH3 HYAL3 PLEKHF1 IQSEC1 ECHS1 C14orf119 C5orf15 UBALD1 LYPLAL1 DMKN THOC5 RBM12 LANCL2
ASNS CDK3 LPIN1 SRSF12 ZNF133 CDH1 BRAT1 SANBR OSBPL9 EEPD1 SFI1 PANK2 KIF13A C5orf22 MAP7 CCDC178 ATAD3C GALE COPS5 APC FHOD3 WWP1 DENND4B NUP43 EEF1A2
PCNX4 OSGEPL1 PSMB1 KREMEN1 KLHL12 PLOD3 SON
